Gene list: CPC010 HT29 6H-dactinomycin-10.0
Species: Homo sapiens
Database: Enrichr library LINCS L1000 Chem Pert
Set type: genes differentially expressed after treatment with a drug or compound
Resource: https://clue.io/

Up-regulated or higher (50):
HCRTR2 NR3C2 ADSL DPT ERG AGRN AP2B1 CBLL1 CPA4 ADCY9 ALDH3A2 DYNC2LI1 ATP6V0A1 HDAC1 BBIP1 ERAL1 RETREG2 GYG2 PTPRC DUSP4 ASRGL1 RADX EID1 BMAL1 YME1L1
CHRNA2 WDR83OS NR3C1 AFF1 RRN3 STAMBP PYGL POLE2 KDSR ECEL1 LHCGR ADRB2 MAB21L1 ZDHHC6 LILRB3 LDLRAP1 DNASE2 CPNE6 CDK10 RSRP1 FLAD1 BCKDHB IGF2R CAMK2B B9D2

Down-regulated or lower (119):
AMDHD2, MNAT1, SMNDC1, HROB, NALF2, ADAMTS7, PPAT, FAM149B1, CSTB, ANKRD10, STAT5B, SH3BP5, SPAG7, ICAM3, LIPA, HOXB8, EDNRB, ARID5B, NPR1, ARHGAP32, CLEC16A, NMT1, EIF3L, SESN1, AKAP13,
CCT6A, APLP2, CYLD, FAM162A, ABCA6, KIF5C, FKBP4, SERPINA6, PSMD10, FLJ42627, HS3ST1, AASS, CLINT1, CARMIL1, CTRL, CA12, ARPC2, LPGAT1, CASP3, JADE2, CD180, AGRP, BATF, KLHL21, EIF2B1,
DMAC2L, GOSR1, USP14, KLF9, NPRL2, PHGDH, ALDOA, TMCO1, IGSF9B, FCGBP, AK2, GNA12, AQP1, NUSAP1, PLSCR2, CA4, CCN2, GYS1, DNALI1, CYP3A43, CAPRIN1, PPIL2, SORBS3, ABCF1, HDAC6,
HIF1AN, MAP2K5, AICDA, CCDC30, COL9A2, GAS2L1, ELAC1, TP53BP1, CBR3, DAXX, CTF1, MVB12B, GPHN, NNT, AURKA, ABCA1, ARHGAP25, ANGPTL2, JPT2, DTNB, BBIP1, FTCD, ICAM1, TASOR2, SYP,
RPN1, DAP, STAT1, ALX3, ACTB, KIF14, CASKIN2, GUCA1A, SKIC2, PLCB3, CYP7B1, EGFR, GJB1, PLSCR3, PACRG, TBC1D9, ADAM11, SMIM2, EED
